GRM6
Homo sapiens, Harmonizome dataset LINCS L1000 CMAP CRISPR Knockout Consensus Signatures

glutamate receptor, metabotropic 6. L-glutamate is the major excitatory neurotransmitter in the central nervous system and activates both ionotropic and metabotropic glutamate receptors. Glutamatergic neurotransmission is involved in most aspects of normal brain function and can be perturbed in many neuropathologic conditions. The metabotropic glutamate receptors are a family of G protein-coupled receptors, that have been divided into 3 groups on the basis of sequence homology, putative signal transduction mechanisms, and pharmacologic properties. Group I includes GRM1 and GRM5 and these receptors have been shown to activate phospholipase C. Group II includes GRM2 and GRM3 while Group III includes GRM4, GRM6, GRM7 and GRM8. Group II and III receptors are linked to the inhibition of the cyclic AMP cascade but differ in their agonist selectivities. [provided by RefSeq, Feb 2012] (NCBI Entrez Gene Database, 2916)

Link: https://ncbi.nlm.nih.gov/gene/2916
Set type: gene perturbation
Association: gene-gene associations by differential expression of gene A following perturbation of gene B
Measurement: gene expression by L1000 assay

Increased expression (250):
S100A7, S100A8, MEF2C, KRT6A, RB1, NEBL, FMO2, CD9, TICAM1, RCBTB2, RGCC, PRR7, KLK10, SERPINB2, VLDLR, CMAHP, DEFB1, MAL, MGP, TACSTD2, KRT6B, MYB, KRT5, PSAP, RRAGD,
IRF6, PI3, RHCG, VTCN1, PERP, DDIT4, RGS5, NOX4, IKBKE, PODXL, YBX3, CCN2, KRT14, SPRR1B, SPRR2B, F12, SPRR3, PLK2, MME, KLK6, PTHLH, GAB2, ADM, KLHL24, CLDN8,
CLDN10, POSTN, WASHC4, SPOCK1, FGF1, KRT16, RUBCNL, MT1X, BLNK, RARRES1, SDC1, DHCR7, PSEN1, TRIM29, DNTT, HOMER3, CALML3, GPRC5A, SH3TC1, PCDH9, LYPD3, PIP5K1B, CSTA, TP63, EFNA1,
SLC6A14, H1-0, ANO1, PDZK1IP1, UCHL1, CIAO3, SLC47A1, SOX10, S100A9, TGFA, AZU1, ZNF185, TNFSF10, MTUS1, RELB, DDR2, INSR, DPEP1, CRNN, PLPBP, SPRR1A, DNAJB6, NOTCH3, HCRTR1, ASAP2,
FMO1, ALCAM, HPS4, RHOB, PRAME, ACKR3, CYP26A1, GABRP, WSB1, HMGCS1, RGS4, NDRG1, AZIN1, FOXN3, SLC12A2, COL9A2, NSDHL, KLF4, GULP1, BGN, ANK3, DEPP1, CD93, RAB25, UBE2J1,
ERP44, KRT23, MZB1, SAV1, SH3YL1, S100A12, BSPRY, CRYBG1, RRBP1, SERPINB4, THBS2, VWF, RETREG1, SCPEP1, RND3, ELF5, ALDH1A3, TUBB2A, KLK13, BMP7, LTBP2, OSBPL1A, EFHD1, EXPH5, ZKSCAN1,
MTPAP, HSPH1, SLC5A6, SCD5, FLI1, PALLD, FLT1, LAIR1, FXYD3, OXA1L, EDN3, DYNC1I2, AGTPBP1, DAAM1, CHRNA3, RCAN1, CD55, ARHGEF28, FRMD4B, ICAM2, DST, BBOX1, EMC2, ACTA2, RIMS3,
GPI, CDH3, CEP55, AHNAK2, KLF6, RNASE2, NVL, CLTB, ISG20, CRISP3, PLIN3, BCR, RUNX1, RSL1D1, EDN1, ARHGAP32, KLK11, TRAF3IP2, NPDC1, ZNF430, MYH9, GLG1, ST6GALNAC2, DSG3, EIF6,
OGDHL, PNMA2, OPHN1, HLA-DQA1, OGA, PLEKHA1, CA4, ST13, PKP1, TUFT1, LXN, ERLIN2, SCN3A, MSMO1, SERPINB5, B3GNT2, ARHGDIB, UBXN7, CCNB1IP1, SHTN1, PARD3, CLDN7, KDM5B, BCL11A, STC1,
SLC31A2, H2BC5, HSPA6, ICA1, TMEM63A, HEY1, SUCLA2, SIRPA, MPO, CAST, TEX10, HSPB1, UVRAG, KRT81, SERPINB3, QRSL1, CD200, YWHAH, PHLDA2, STX12, SYNCRIP, CYB5R2, TFAP2C, TJP2, CSRP2

Decreased expression (249):
WT1, TLCD3A, TGFBI, TSPAN13, DHRS2, IFI44L, DUSP2, DNAJA3, PRDX2, STK10, NUSAP1, BCHE, CPA3, TGFBR3, GOLGA8A, TXNDC9, DES, RUNX3, ID2, SCG5, CCL4, TENT5A, PLA2G2A, FGFR3, LCP1,
EGR3, IFI44, MAPKAPK5, SPINK1, AGTR1, HPGD, SPON1, SELENOP, TMT1A, OAS3, AKR1C3, GOLM1, SLC1A3, DYNLT1, RAMP1, ASS1, PID1, FCGBP, ACSL5, EGR2, PRKCB, ELN, JPT1, CCR7, RNASE1,
CCND2, TSPAN8, PPARG, GAS1, APOH, ISG15, NPY1R, IGFBP1, SNAP23, TFPI, VCAM1, LYZ, PCLAF, LPIN2, AKAP7, PEG3, IFITM1, BST2, DNAJC12, OLFM1, DNALI1, TM4SF4, ABCC3, IL2RB, DAPK1,
CHKB, THAP11, APOA1, SNAP25, IL10RA, SRGN, TFPI2, MX2, ADH5, TUBA4A, RNPS1, ALOX5, ABCC4, CHN2, ARID4A, PDGFC, COMP, HOXC10, SERPINA6, S100A4, XCL1, BEX1, IFI35, CPVL, SIRT3,
LDHA, OLFML3, FBXO11, GSTM3, DPT, CYTIP, FABP1, ABAT, PCOLCE, ACOT9, WTAP, CA2, MAGED1, APOB, SERPINF1, FEZ1, PRDX4, RHOBTB3, POGLUT2, AADAC, CYTL1, CLEC2B, ATP5IF1, MECOM, ADARB1,
SLCO2B1, TNC, FBLN1, OAS1, AHR, MMD, ADGRG2, SUV39H1, CDKN2C, TPSAB1, NFATC3, FHL1, SNAI2, TTR, CDO1, LY6E, C4BPB, ZBTB35, CPS1, PXMP2, NDNF, HOXC6, PTP4A2, OIP5, ELOB,
SPRY1, TARP, MELK, APOBEC3G, SLBP, TOB1, CHRDL1, QPRT, IFI6, SAMSN1, CLIC2, LGR4, POLR2D, SNRNP200, P3H4, HSD17B2, TGM2, RBBP7, GPR171, MFAP4, FABP4, LOX, SMAD7, GMPR, PPP1CA,
STK26, FCER1A, FGB, NDUFB6, PTPRN2, SORD, MFAP5, SYNC, UBA1, ACKR1, IFIT1, KLRK1, FKBP11, PLEK, ABCD3, IL11RA, CD69, KLRC3, ANXA4, CD52, IL17RB, MT1M, USP12P1, PEG10, NCOA6,
GZMH, YWHAB, EPAS1, HNMT, SORBS1, SMC1A, MMP13, TPST1, HS3ST1, SLC38A1, COL4A6, IGFBP4, NCAPD3, SLC16A5, ADCY7, LGALS3BP, HERC5, RESF1, BANP, TNNT1, ANXA10, F5, PLK1, DTYMK, GNAS,
PTPN13, C1QB, MRPL49, SMARCA1, GPX7, BID, ST6GAL1, JMJD6, SIGMAR1, MEOX2, SLC1A1, KIF20A, ACTG2, PCSK1, SNRPG, COL6A2, PLIN2, MEOX1, RXRA, KLRB1, ITGB3BP, PSAT1, NPRL2, WDR1
